CPC006 NCIH1694 6H-importazole-60.0
Homo sapiens, Enrichr library LINCS L1000 Chem Pert

Set type: genes differentially expressed after treatment with a drug or compound
Resource: https://clue.io/

Up-regulated or higher (86):
- AFF1 (ALF transcription elongation factor 1)
- WDR59 (WD repeat domain 59)
- ABCA1 (ATP binding cassette subfamily A member 1)
- CGGBP1 (CGG triplet repeat binding protein 1)
- WSB2 (WD repeat and SOCS box containing 2)
- DPM2 (dolichyl-phosphate mannosyltransferase subunit 2, regulatory)
- BUB1 (BUB1 mitotic checkpoint serine/threonine kinase)
- FCGR2C (Fc gamma receptor IIc (gene/pseudogene))
- PYY (peptide YY)
- PPFIBP2 (PPFIB scaffold protein 2)
- EDA (ectodysplasin A)
- TCP10L3 (t-complex 10 like 3 (pseudogene))
- ANGEL2 (angel homolog 2)
- HSPH1 (heat shock protein family H (Hsp110) member 1)
- FSTL3 (follistatin like 3)
- UBQLN2 (ubiquilin 2)
- CCND2 (cyclin D2)
- NFIB (nuclear factor I B)
- XPNPEP2 (X-prolyl aminopeptidase 2)
- RAD50 (RAD50 double strand break repair protein)
- ASMTL-AS1 (ASMTL antisense RNA 1)
- CACNB2 (calcium voltage-gated channel auxiliary subunit beta 2)
- ADCY2 (adenylate cyclase 2)
- ZNF783 (zinc finger protein 783)
- EIF3M (eukaryotic translation initiation factor 3 subunit M)
- ZNHIT6 (zinc finger HIT-type containing 6)
- LILRB3 (leukocyte immunoglobulin like receptor B3)
- AP2S1 (adaptor related protein complex 2 subunit sigma 1)
- WNT7A (Wnt family member 7A)
- ZNRF4 (zinc and ring finger 4)
- ZYX (zyxin)
- ARHGEF17 (Rho guanine nucleotide exchange factor 17)
- PATJ (PATJ crumbs cell polarity complex component)
- COCH (cochlin)
- ALDH18A1 (aldehyde dehydrogenase 18 family member A1)
- IL27RA (interleukin 27 receptor subunit alpha)
- ATAD2 (ATPase family AAA domain containing 2)
- ANO10 (anoctamin 10)
- RFX1 (regulatory factor X1)
- HAVCR1 (hepatitis A virus cellular receptor 1)
- ITM2B (integral membrane protein 2B)
- CD53 (CD53 molecule)
- CBLL1 (Cbl proto-oncogene like 1)
- EPB41L3 (erythrocyte membrane protein band 4.1 like 3)
- ARHGAP33 (Rho GTPase activating protein 33)
- POU3F2 (POU class 3 homeobox 2)
- DNPH1 (2'-deoxynucleoside 5'-phosphate N-hydrolase 1)
- ATXN2L (ataxin 2 like)
- ZNF93 (zinc finger protein 93)
- CD55 (CD55 molecule (Cromer blood group))
- WASHC3 (WASH complex subunit 3)
- AGO2 (argonaute RISC catalytic component 2)
- DDX31 (DEAD-box helicase 31)
- DCAF11 (DDB1 and CUL4 associated factor 11)
- JPT2 (Jupiter microtubule associated homolog 2)
- TBC1D1 (TBC1 domain family member 1)
- ERAP1 (endoplasmic reticulum aminopeptidase 1)
- EN1 (engrailed homeobox 1)
- CFH (complement factor H)
- KCNJ12 (potassium inwardly rectifying channel subfamily J member 12)
- MELK (maternal embryonic leucine zipper kinase)
- RENBP (renin binding protein)
- CLN8 (CLN8 transmembrane ER and ERGIC protein)
- ZSCAN16 (zinc finger and SCAN domain containing 16)
- AIMP2 (aminoacyl tRNA synthetase complex interacting multifunctional protein 2)
- PGAM1 (phosphoglycerate mutase 1)
- JUN (Jun proto-oncogene, AP-1 transcription factor subunit)
- ZRSR2 (zinc finger CCCH-type, RNA binding motif and serine/arginine rich 2)
- BCL10 (BCL10 immune signaling adaptor)
- KCNK5 (potassium two pore domain channel subfamily K member 5)
- AASS (aminoadipate-semialdehyde synthase)
- ANK2 (ankyrin 2)
- PTK2B (protein tyrosine kinase 2 beta)
- ZZEF1 (zinc finger ZZ-type and EF-hand domain containing 1)
- PARP2 (poly(ADP-ribose) polymerase 2)
- CYP51A1 (cytochrome P450 family 51 subfamily A member 1)
- ZPBP (zona pellucida binding protein)
- ARHGAP35 (Rho GTPase activating protein 35)
- TAF1A (TATA-box binding protein associated factor, RNA polymerase I subunit A)
- COPZ1 (coat protein complex I subunit zeta 1)
- TAFAZZIN (tafazzin, phospholipid-lysophospholipid transacylase)
- PTMA (prothymosin alpha)
- CORIN (corin, serine peptidase)
- HEMK1 (HemK methyltransferase 1, mitochondrial release factors N(5)-glutamine)
- ERG (ETS transcription factor ERG)
- ITGB5 (integrin subunit beta 5)

Down-regulated or lower (65):
- ABAT (4-aminobutyrate aminotransferase)
- ABCC3 (ATP binding cassette subfamily C member 3)
- ADCK2 (aarF domain containing kinase 2)
- ADGRE5 (adhesion G protein-coupled receptor E5)
- ADGRL4 (adhesion G protein-coupled receptor L4)
- ALDH4A1 (aldehyde dehydrogenase 4 family member A1)
- AOAH (acyloxyacyl hydrolase)
- AOX1 (aldehyde oxidase 1)
- ARF5 (ARF GTPase 5)
- ARHGAP33 (Rho GTPase activating protein 33)
- ASAP3 (ArfGAP with SH3 domain, ankyrin repeat and PH domain 3)
- ASPH (aspartate beta-hydroxylase)
- ATP2A3 (ATPase sarcoplasmic/endoplasmic reticulum Ca2+ transporting 3)
- ATXN1 (ataxin 1)
- BAD (BCL2 associated agonist of cell death)
- BBS7 (Bardet-Biedl syndrome 7)
- BTD (biotinidase)
- CCDC33 (coiled-coil domain containing 33)
- CD69 (CD69 molecule)
- CELF2 (CUGBP Elav-like family member 2)
- CELSR3 (cadherin EGF LAG seven-pass G-type receptor 3)
- CHPT1 (choline phosphotransferase 1)
- CNOT6 (CCR4-NOT transcription complex subunit 6)
- COG7 (component of oligomeric golgi complex 7)
- CPLANE1 (ciliogenesis and planar polarity effector complex subunit 1)
- CRIPT (CXXC repeat containing interactor of PDZ3 domain)
- CTTN (cortactin)
- CYP4A11 (cytochrome P450 family 4 subfamily A member 11)
- DBT (dihydrolipoamide branched chain transacylase E2)
- DCP1A (decapping mRNA 1A)
- DCPS (decapping enzyme, scavenger)
- DDR1 (discoidin domain receptor tyrosine kinase 1)
- DHRS7 (dehydrogenase/reductase 7)
- DOCK5 (dedicator of cytokinesis 5)
- DPT (dermatopontin)
- DUSP26 (dual specificity phosphatase 26)
- EAF2 (ELL associated factor 2)
- EML3 (EMAP like 3)
- FAXDC2 (fatty acid hydroxylase domain containing 2)
- FBLN1 (fibulin 1)
- FZR1 (fizzy and cell division cycle 20 related 1)
- G3BP1 (G3BP stress granule assembly factor 1)
- GAPVD1 (GTPase activating protein and VPS9 domains 1)
- GTPBP4 (GTP binding protein 4)
- HBB (hemoglobin subunit beta)
- HES1 (hes family bHLH transcription factor 1)
- IKBKB (inhibitor of nuclear factor kappa B kinase subunit beta)
- IKBKE (inhibitor of nuclear factor kappa B kinase subunit epsilon)
- ILK (integrin linked kinase)
- JADE2 (jade family PHD finger 2)
- KAZALD1 (Kazal type serine peptidase inhibitor domain 1)
- LOC400084
- LPGAT1 (lysophosphatidylglycerol acyltransferase 1)
- MCTP1 (multiple C2 and transmembrane domain containing 1)
- NET1 (neuroepithelial cell transforming 1)
- NTRK2 (neurotrophic receptor tyrosine kinase 2)
- NUP93 (nucleoporin 93)
- PPIG (peptidylprolyl isomerase G)
- RITA1 (RBPJ interacting and tubulin associated 1)
- SGCB (sarcoglycan beta)
- TIPARP (TCDD inducible poly(ADP-ribose) polymerase)
- TRAPPC13 (trafficking protein particle complex subunit 13)
- YWHAE (tyrosine 3-monooxygenase/tryptophan 5-monooxygenase activation protein epsilon)
- ZNF821 (zinc finger protein 821)
- ZNF862 (zinc finger protein 862)
